Set: CPC010 MCF7 24H-BRD-K64835161-10.0
Species: Homo sapiens
Database: Enrichr library LINCS L1000 Chem Pert
Set type: genes differentially expressed after treatment with a drug or compound
Resource: https://clue.io/

Up-regulated or higher (54):
SMNDC1, CACNA1I, IL17RC, PTK2B, DPYD, NNT, DPT, CDCA4, FASN, EPRS1, ARPP19, APEH, NTRK2, HHEX, MISP, CDC5L, PRB1, GH1, FGA, LHFPL6, CAV2, BHLHE40, DSCR4, IGF2BP2, SIRT5,
PTGS1, EI24, ITGAE, ATP5MG, DVL3, ADH5, ARFGEF2, CCL5, ATF7IP, PSMC6, DHRS2, CEBPE, EYA2, CASP10, ELOVL6, TIPARP, KDR, CD47, PVRIG, GATA3, COL8A1, BEX4, CASP6, EPS15, ERAP1,
TCERG1, SEC22B, GREM2, NVL

Down-regulated or lower (43):
- ARMH3 (armadillo like helical domain containing 3)
- INPP5B (inositol polyphosphate-5-phosphatase B)
- DTNB (dystrobrevin beta)
- ACTB (actin beta)
- IPPK (inositol-pentakisphosphate 2-kinase)
- CDC16 (cell division cycle 16)
- PIK3R3 (phosphoinositide-3-kinase regulatory subunit 3)
- ATP8B4 (ATPase phospholipid transporting 8B4 (putative))
- ATP6V0A2 (ATPase H+ transporting V0 subunit a2)
- INO80B (INO80 complex subunit B)
- DNAJC7 (DnaJ heat shock protein family (Hsp40) member C7)
- TFDP1 (transcription factor Dp-1)
- TVP23B (trans-golgi network vesicle protein 23 homolog B)
- PMS2P3 (PMS1 homolog 2, mismatch repair system component pseudogene 3)
- INSIG1 (insulin induced gene 1)
- AMZ2 (archaelysin family metallopeptidase 2)
- STMN1 (stathmin 1)
- PPFIA1 (PPFI scaffold protein A1)
- PARD3 (par-3 family cell polarity regulator)
- OXCT1 (3-oxoacid CoA-transferase 1)
- STAT5B (signal transducer and activator of transcription 5B)
- PSORS1C2 (psoriasis susceptibility 1 candidate 2)
- GORASP2 (golgi reassembly stacking protein 2)
- CBX8 (chromobox 8)
- CLCNKB (chloride voltage-gated channel Kb)
- BUB1 (BUB1 mitotic checkpoint serine/threonine kinase)
- IGHM (immunoglobulin heavy constant mu)
- FRMPD4 (FERM and PDZ domain containing 4)
- CES3 (carboxylesterase 3)
- NQO2 (N-ribosyldihydronicotinamide:quinone dehydrogenase 2)
- ZC2HC1C (zinc finger C2HC-type containing 1C)
- C2CD2 (C2 calcium dependent domain containing 2)
- ASB1 (ankyrin repeat and SOCS box containing 1)
- ELOC (elongin C)
- GFI1B (growth factor independent 1B transcriptional repressor)
- PCBD1 (pterin-4 alpha-carbinolamine dehydratase 1)
- DENND6B (DENN domain containing 6B)
- NALF2 (NALCN channel auxiliary factor 2)
- PTMA (prothymosin alpha)
- LAGE3 (L antigen family member 3)
- ENOPH1 (enolase-phosphatase 1)
- CDC40 (cell division cycle 40)
- FOS (Fos proto-oncogene, AP-1 transcription factor subunit)
